BRD-K83048312_-666_HT29_6.0_h_10.0_um
Homo sapiens, Harmonizome dataset LINCS L1000 CMAP Signatures of Differentially Expressed Genes for Small Molecules

Set type: small molecule perturbation
Association: gene-small molecule associations by differential expression of gene following small molecule perturbation
Measurement: gene expression by L1000 assay

Increased expression (17):
1060P11.3, ARL6IP5, ATP8A1, CCL19, CD36, EIF4B, FASTKD5, FBLN5, GRN, LAMP5, ME1, PDLIM5, PNKP, SFRP1, SLC27A2, TBC1D4, TOMM20

Decreased expression (26):
CD24, ARL4C, GUSBP11, MMP2, SOX11, CHST15, TPSB2, SULF1, S100A8, CCN1, PPOX, CPA3, BLNK, SHB, CAV1, XIST, LOXL2, IGL, ZNF395, VEGFA, KIAA0753, NPTX2, TPSAB1, SRGN, RGCC,
PEG10
